Trim24 Liver Knockout GSE61117
Mus musculus, Enrichr library RNA-Seq Disease Gene and Drug Signatures from GEO

Study: GSE61117
Set type: genes differentially expressed between conditions of a GEO RNA-seq study
Resource: http://www.ncbi.nlm.nih.gov/geo/

Up-regulated or higher (497):
Cplane1, Resf1, Dglucy, Aars1, Abca1, Abcb4, Abcc2, Abce1, Abhd2, Acmsd, Aco2, Acsl1, Acsl4, Acsm1, Actb, Adh1, Agt, Ahsa1, Ahsg, AI182371, Ak2, Akr1a1, Akr1c14, Akr1c20, Aldh1b1,
Aldh2, Ambp, Amy1, Amy2a1, Amy2a2, Amy2a3, Amy2a4, Amy2a5, Ang, Apcs, Apoa4, Apoc1, Apoe, Apof, Apol9a, Apol9b, Apom, Arcn1, Arf6, Arhgef26, Atp1a1, Atp2a2, Azgp1, B2m, Baz1b,
BC025446, Bche, Bsg, Bst2, Btg2, C1ra, C1rl, C1s1, C2, C3, Zfp972, C4b, C4bp, C6, C8a, C8b, C9, Calm1, Calr, Canx, Ccdc107, Ccdc47, Ccl9, Ccnd1, Ccng1,
Cct5, Cd302, Cd5l, Cel, Cela1, Cela2a, Cers2, Ces2e, Ces3a, Cfap53, Cfb, Cfhr1, Cfhr2, Cfi, Cflar, Chd1, Chordc1, Clec2d, Clu, Commd3, Comt, Copa, Copb2, Copg1, Coq10b,
Cp, Cpa1, Cpb1, Cpb2, Cps1, Creld2, Csde1, Cth, Ctsb, Ctss, Ctsz, Cxcl1, Cyp2a12, Cyp2a5, Cyp2c37, Cyp2c50, Cyp2c67, Cyp2c68, Cyp2d26, Cyp2f2, Cyp2u1, Cyp3a13, Cyp4v3, Cyp7a1, Cyp7b1,
Nopchap1, D5Ertd579e, Dcaf11, Dcn, Ddb1, Ddi2, Ddx17, Ddx3x, Ddx3y, Ddx5, Dhcr24, Dmbt1, Dnaja1, Dnajb11, Dnajb4, Dnajb9, Dnajc3, Dpys, Dst, Dtx3l, Dusp6, Edem1, Eef1a1, Eef1b2, Eef2,
Egfr, Eif1a, Eif2s2, Eif3a, Eif4g1, Elovl6, Entpd5, Epb41, Ephx1, Ephx2, Eprs1, Etfb, Etfbkmt, Exoc4, F10, F12, F13b, F2, F5, F9, Fah, Fat1, Fbp1, Fetub, Fga,
Fgb, Fgl1, Fkbp4, Flnb, Fh1, Fmo1, Fn1, Fndc3a, Ftcd, Fth1, Ftl1, Gc, Ghitm, Gjb2, Glyat, Glyctk, GM10717, GM10718, GM10719, GM10800, GM10801, Zfp970, Gm15280, Gm15459, Gm15500, Gm17131,
Gm17132, Gm21092, Gm28438, Gm28661, Gm2a, Gvin2, Gm42669, Gm42927, Gm44911, Gm45038, Ahcyl, Cfhr4, Gm4841, Gm5970, Rps7-ps3, Gm8355, Golga4, Gpd1, Gpx1, Gstm1, Gstp1, Gtpbp4-ps1, Gulo, Gvin1, H2-D1,
H2-K1, H2-T22, H2-T23, H2bc4, H3f3b, Habp2, Hba-a2, Hdlbp, Herpud1, Hjurp, Hnrnpa2b1, Hnrnpab, Hnrnpf, Hnrnpk, Hp, Hpx, Hrg, Hsd17b13, Hsd17b6, Hsd3b2, Hsp90aa1, Hsp90ab1, Hsp90b1, Hspa5, Hspa8,
Hspa9, Hspb8, Hspd1, Hspe1, Hsph1, Hyou1, Ifi27, Ifih1, Ifitm3, Igfbp4, Iigp1, Ik, Il1r1, Il6st, Irgm1, Irgm2, Itgb1, Itih1, Itih2, Itih4, Itm2b, Keg1, Kmo, Kng1, Kng2,
Kpna2, Krt18, Krt8, Kyat3, Lamp1, Laptm4a, Lcat, Ldha, Lifr, Lman1, Lman2, Lpgat1, Lrg1, Lrp1, Lrpprc, Ly6e, Lyz2, Magt1, Man2a1, Manf, Mat1a, Mbd1, Mbl2, Mbnl2, Mcfd2,
Mdm2, Tmt1a, Mlec, Mmachc, Morf4l2, Mpeg1, mt-Atp6, mt-Atp8, mt-Co1, mt-Co2, mt-Co3, mt-Cytb, mt-Nd1, mt-Nd3, mt-Nd5, Mup-ps19, Mup10, Mup11, Mup12, Mup14, Mup15, Mup16, Mup17, Mup18, Mup19,
Mup2, Mup20, Mup21, Mup9, Mx2, Myh9, Myl6, Myo5b, Naca, Nadk, Nadk2, Nampt, Narf, Nat8f2, Nbr1, Ncoa4, Nnmt, Nnt, Noct, Nrp1, Nudt7, Obp2a, Orm1, Os9, P4hb,
Paqr9, Parp14, Pck1, Pdia4, Pdia6, Plk2, Plk3, Pnlip, Pnliprp1, Polr2b, Por, Ppa1, Ppib, Ppp6r3, Prdx1, Prdx6, Prox1, Proz, Prpf6, Prss2, Try5, Psap, Psmd2, Ptges3, Ptma,
Ptp4a1, Pzp2, Rad23b, Ranbp2, Raph1, Rbm25, Rcan1, Rdh7, Rdx, Rgn, Rida, Rlf, Rnase4, Rnf213, Rock2, RP24-560O24, Rpl15, Rpl19, Rpl3-ps1, Rpl34-ps1, Rpl36a, Rpl39, Rpl4, Rpl6, Rpl7,
Rplp1, Rplp2, Rpn1, Rpp40, Rprd1a, Rps24, Rps9, S100a10, Saa1, Saa2, Saa4, Scp2, Sdc1, Sec61a1, Sel1l, Selenbp2, Selenop, Serbp1, Serp1, Serpina10, Serpina1b, Serpina1c, Serpina1d, Serpina1e, Serpina3n,
Serpinc1, Serpind1, Serping1, Sf3b1, Slc10a2, Slc22a30, Slc25a51, Slc30a5, Slc35d2, Slc38a2, Slc38a3, Slc39a14, Slc41a2, Snx10, Son, Sord, Sppl2a, Sptan1, Srp54a, Srp54b, Srp72, Ssr3, St13, Stat1, Stat3,
Steap4, Stip1, Sult1a1, Tat, Tax1bp1, Hc, Tcp1, Tek, Tgm2, Tmem176b, Tmem33, Tmsb4x, Tmt1b, Tor1aip2, Tpmt, Tpr, Trf, Trip11, Trp53inp1, Try4, Tsku, Tspan31, Ttc36, Tubb4b, Txnrd1,
Ubb, Ube2d3, Ubxn4, Ugdh, Uggt1, Ugt1a9, Ugt2b34, Ugt2b35, Ugt2b36, Ugt2b5, Uroc1, Vmn1r-ps128, Vmp1, Vtn, Wdr45b, Wfdc21, Xbp1, Zbtb20, Zmpste24, Zfp106, Zfp445

Down-regulated or lower (498):
Me1, Sptbn2, Ugt1a5, Mn1, Glo1-ps, Cyp8b1, Slc22a1, Zfyve1, Slc25a1, Sdhd, Tmem131, Utrn, Ces1g, Gprin3, Slc10a1, Fdps, Pmvk, Pklr, Lipa, Scarb1, Fasn, Gbe1, Appl1, Slc1a2, Eif1,
Srd5a1, Prodh2, Gucd1, Echdc1, Suclg2, Tmbim6, Atp13a3, Fabp5, Pcx, Ddah1, Mfsd2a, Ccni, Camk1d, Elovl3, Ppa2, Glo1, Glul, Pdcd4, Slc17a4, Onecut1, Mtrnr2l7, Acat1, Tprkb, Ppia, Gm4952,
Gpam, Fbxo21, Abca8a, Cebpa, Maob, Arg1, Hmgcs1, Aldh1l1, Slc40a1, Serpina11, Rnf217, Mup1, Sash1, Gnmt, Chpt1, Cpeb2, Lamp2, Serpina4-ps1, Acsl5, Ugt1a1, Btbd1, Arrdc3, Sgk2, Lpp, Bckdha,
Osbpl1a, Gm10259, Spag9, Hpd, Cyp2c29, G6pc1, Cyp2c38, Anp32a, Serpina1a, Arrdc2, Cyp4f14, Zbtb44, Nr1d1, Atp11c, Cyb5a, Myo1b, Retreg1, Ppm1k, Cyp2c39, Ppp2r5a, Clmn, Mafb, Trim24, Ulk1, Cyp2c40,
Arhgap5, C2cd2, Insig2, Carmil1, Npc1, Slc2a2, Errfi1, Myo1e, Slc47a1, Etfa, Cldn1, Serpina3m, Ttn, Zfand4, Slc25a47, C130074G19Rik, Adh6-ps1, Bmp1, Gstz1, Sc5d, Zhx3, Ehd3, Insig1, Ndufs1, Ugt2b1,
Rnf103, Eps8l2, Rpl3, Qdpr, Klhl24, Cd164, Creb5, Wbp1l, Grpel2, Aqp8, Pbld2, Ugt3a2, Pid1, Nsdhl, Cd1d1, Slc37a4, Fabp1, Ttr, Gm9978, Tlcd4, H6pd, Trp53inp2, Fgg, Crp, Ak3,
Rora, Scd1, Clcn4, Abcg8, Sqor, Slco1a1, Phyh, Plg, Kpna2rt, Cyp1a2, Spata2l, Atp5f1c, Ces2a, Rmdn2, Lpin1, Rdh16, Mup7, Caprin1, mt-Nd2, Plpp3, Arl4d, Epas1, Mme, Abcd3, Gstm6,
Oat, Acox1, Chd4, Fnip1, Tbl1xr1, Hmgcl, Mmut, Aspg, Tdo2, Pgm2, Ppm1b, Lactb2, Akr1c6, Evi5, Ceacam1, Cyp2j5, Glud1, Etnppl, Serpinf1, Tfdp2, Cyp4a14, Aldh6a1, Wdr81, Ehhadh, Slco1a4,
Kdr, Dio1, Slc60a2a, Kif1b, Fkbp5, Clock, Slc38a4, Rplp0, Aldh1a1, Nectin3, Pigr, Slc19a2, Hectd2, Gfra1, Mug3-ps, Pgk1, Sult2a8, Asic5, Acsm3, Hbp1, Gm8893, Aox3, Fpgs, Tmem106b, H2ac19,
Afmid, Lap3, Ubr3, Slc44a1, Aldh9a1, Lipc, Amdhd1, Serpina7, Elovl5, Gldc, Lpcat3, Tab2, C8g, Tcim, Rpl10-ps3, Mup3, Gpld1, Crot, Cisd1, Acox2, Slc7a2, Pank1, Mug7-ps, Mdh1, Elovl2,
Abat, Apoa2, Sgms2, Irf2bp2, Etfdh, Itih3, Ncoa4-ps, Uox, Bnip3, Dgat2, Plcxd2, Zfp871, Ece1, Ces1d, Igf1, Sdha, Fads1, Hibadh, Cyp2e1, Plin5, Dapk1, Fam13a, Asgr1, Pls3, Hykk,
Atl3, AU022252, Gclc, Gpcpd1, Acss2, Reps2, Ptprk, Hmgcs2, Agxt, Apoa5, Rnf125, Gcdh, Necab1, Pdk1, Cdip1, Ppp1r3c, Dpyd, Smad9, Adk, Nox4, Ces1c, Lrp5, Rdh11, Prodh, Ca3,
Eif4a2, Clpx, Acadl, Slc25a13, Ugt3a1, Mpdz, Serinc3, Col18a1, Inmt, Abca6, Mospd2, Cyp2c23, Cyp27a1, Slc25a22, Slco1b2, Angptl4, Sec14l4, Tars1, Idh1, Slc27a5, Iqgap2, Dsc2, Alb, Nrn1, Ces3b,
Vnn3, Erbb3, Ahcy, Zfand6, Ebpl, Deptor, Atp5f1a, Ttc39c, Ahctf1, Serpina3k, Ppp1r3b, Stab2, Acot12, Fam107b, Mug1, Lpin2, Gys2, Rnf152, Aqp1, Cbs, Abcc3, Rps7, Tmem243, Pccb, Mpc1,
Scap, Sdc4, Hsd11b1, Cat, Dpp4, Cyb5r3, Rmnd5a, Atosa, Serpina3c, Klkb1, Bltp1, Slc45a3, Ca8, Nfib, Kynu, Cfh, Tgoln1, Il1rap, Asl, Rbp4, Apoc3, Ces1e, Ttc3, Ube2b, Msmo1,
Acacb, Ctrc, Aadac, Nqo2, Psen2, Tsc22d3, Cyp3a25, Pygl, Coq8a, A1cf, Pdha1, Slc25a32, Dhdh, Rpl34, Perp, Rnf13, Etnk2, Sec14l2, Gabarapl1, Cnot6l, Mcc, Hsd3b7, Mims1, Pcsk6, Abcb11,
Insr, Acaa1b, Cluh, Arhgap29, Cyp4a12a, Cyp3a11, Arhgap42, Baat, Syne2, Atp5f1b, Rgs16, Slc49a4, Hook3, Mgst1, Iah1, Fbxo31, Aldob, Cyp51, Psd3, Ccng2, Ipmk, Slc4a4, Aplp2, Furin, Sae1,
Nr1i3, Avpr1a, Eno1, Abcc6, Mug2, Pah, Ghr, Idi1, Pon1, Srebf1, Cyb5b, Sds, Heca, Hsd17b2, Hoga1, Cdc14b, Apoa1, Haao, Slc30a10, Slc27a2, Ass1, Gpt2, Tns1, Aldh3a2, Gck,
Kat2b, Aacs, Smg1, Serpinf2, Ptprb, Tenm3, Usp9x, Rsrp1, Gclm, Pxmp2, Lonp2, Pcyt2, Klhl21, Nlrp12, Sephs2, Tmprss6, Cdo1, AI314180, Ivns1abp, Ttpa, H2-Q10, Klf9, Bhmt, Ces1f, C1galt1,
Hsd3b3, Khk, Ugp2, Stat5b, Msra, Acly, Tm7sf2, Cyp2d22, Hebp1, Erbin, Csad, Map3k5, Hacl1, Pcmtd1, Setdb2, Adipor2, N4bp2, Paics, Hsd3b5, Got1, Slc29a1, Enpp2, Tymp
